Gene list: NBN
Species: Homo sapiens
Database: Harmonizome dataset LINCS L1000 CMAP CRISPR Knockout Consensus Signatures
Description: nibrin. Mutations in this gene are associated with Nijmegen breakage syndrome, an autosomal recessive chromosomal instability syndrome characterized by microcephaly, growth retardation, immunodeficiency, and cancer predisposition. The encoded protein is a member of the MRE11/RAD50 double-strand break repair complex which consists of 5 proteins. This gene product is thought to be involved in DNA double-strand break repair and DNA damage-induced checkpoint activation. [provided by RefSeq, Jul 2008] (NCBI Entrez Gene Database, 4683)
Link: https://ncbi.nlm.nih.gov/gene/4683
Set type: gene perturbation
Association: gene-gene associations by differential expression of gene A following perturbation of gene B
Measurement: gene expression by L1000 assay

Increased expression (250):
WDR7, BMP4, CYP4B1, GPM6B, NFATC3, GLUL, MGP, AKAP12, ANOS1, ASPN, MAFB, PTGS2, SLPI, ANO1, NR2F1, ALDH1A2, STAT3, ADH1B, RTN1, SERPINA3, DMD, TREM1, SOBP, ALDH1A3, C7,
MYH10, BCAT1, NRN1, CD93, LTF, AQP9, TAF9B, ACTA2, MSX1, CASP2, CLEC2B, BPIFA1, CD14, NELL2, OLFM1, FKBP5, PNMA2, COG7, SSBP2, SORL1, SLIT2, ARID4A, TXNL1, DHRS3, ALDH5A1,
ZNF423, A2M, SERPINB9, ENO2, ADGRL2, SCGB1A1, SHCBP1, MYO5C, MUC16, MAP2K6, RFC5, PLN, BRCA1, CX3CR1, MYH11, SCNN1A, ATAD2, C5AR1, NR2F2, HEATR1, IQGAP2, CXADR, CCN2, FABP5, ADGRG2,
CP, LDB2, KRT13, SNAPC1, ARHGDIB, TACSTD2, DDHD2, GNAS, VSIG4, EGR2, DLST, ARHGEF6, SSR3, FXYD6, ANXA1, MEX3C, CSRP3, DKK1, FLNA, CDO1, MUC5B, MTUS1, TMSB15A, RAD51AP1, PODXL,
SPARCL1, SPIN1, USP7, RGS4, SLC47A1, PKIA, KLF7, RBBP4, ABHD17B, RDX, BGN, ITM2A, DNMT3A, EXOC5, CES1, FOXC1, TM6SF1, LAMP3, ELOVL2, FABP4, MKNK2, LMAN1, FN1, IER3IP1, JPT2,
BEX1, TAGLN, CORO1A, COLEC12, NUDT21, CD302, GNAQ, TSPAN7, CD163, LPP, EIF4G1, ATP1A2, LRRFIP1, CCL14, AMPH, DNAJC7, CFD, VWF, THBD, ETS1, CHRDL1, TNFSF13B, SYNGR3, YEATS4, OLFML2B,
LAPTM5, AHCYL2, MECOM, KANK2, DPYD, SYBU, ACTG2, MNAT1, GNA13, PELI2, COL21A1, RCBTB2, JAKMIP2, ESR1, FRZB, GTF2I, F2R, BTK, CYP1B1, CADM1, CYP1A1, TMEM100, BCL6, LTA4H, AGTPBP1,
U2AF1, SFTPC, SEPTIN9, VEGFD, HOXA5, PBX1, SFTPB, SDF2L1, NUAK1, MARCO, ADORA2B, SRSF1, CXCL1, MPDZ, TBXA2R, SERPINF1, PIK3R1, CHST15, KCTD20, PRPH, SMU1, ALDH3A2, SRPX, ID3, CFAP20,
PTBP3, WDHD1, MAGT1, MAPK14, ALCAM, PLPBP, PRMT1, SFTPD, OGFOD1, INSR, NFIB, TXNL4A, PDE3B, CD99, TLR5, FMO2, GATC, HS3ST2, HCLS1, PLTP, KIF18A, COL14A1, ZNF271P, NCKAP1L, THBS4,
DCAF16, ASH2L, RAPGEF5, TMEM47, DLGAP5, EIF2S3, HACD3, MFNG, TOX, PEG3, SFRP4, CDH5, NREP, CCNA1, HNRNPA0, NDNF, FCGR2B, ALDH1A1, TFDP1, HS2ST1, SIX1, CHEK1, LAMA2, ANXA6, MKI67

Decreased expression (250):
MAP7, PDZK1IP1, DNAJA3, LGALS4, SGK1, PHLDA2, CXCL11, TMEM158, CXCL10, TFF1, SPRED2, CXCL14, PERP, SLC3A1, BASP1, ZBTB18, OLFM4, GMPR, CXCL9, AZGP1, SLC38A1, SPINK4, WASHC4, HNMT, AOC1,
VCAM1, DCT, LGALS2, LGALS3, RND3, MTCL1, RTN2, GNG11, MVP, ITGAV, CA12, KRT20, PLAAT3, TIMM22, SERPINE2, TES, TPD52L1, ALDH7A1, JCHAIN, PIEZO1, EPS8, ADAT1, TOX3, GSDMB, TUFT1,
PCK1, GGT1, PFKM, TMEM134, CDH17, DEFA5, GNG12, PGGHG, SPINK1, ACE2, DUSP5, TWF1, TMPRSS2, SPATA20, DEFA6, DAB2, NPEPL1, CRYBG1, PRSS3, FAM13A, CCNG2, MET, HSPB8, HAVCR1, AMIGO2,
BICC1, ALDOB, CLTB, GPX3, PAN2, MUC13, LMNA, PKM, PPP1R3C, TST, KRT8, AKR1C3, TNK2, RHOD, HSD17B2, NNMT, NPY, HBD, TNIP1, MLLT3, ABCC4, ZC3H12A, QPCT, SLC5A1, SLC26A3,
CDC20, PXDC1, SNCA, DPP4, MMP1, BCL2L13, NT5E, TSPAN12, WDR13, CDC34, KRT6B, DPEP1, ADIRF, ABCB1, SULT1C2, GADD45A, PIK3CA, ZDHHC6, QSOX1, POF1B, MGLL, ANXA13, MAP3K5, CDHR1, ATG101,
IDO1, SMPDL3A, HIP1R, CGA, TNFRSF14, REG1A, EPHB6, SCGB1D2, PSCA, TM9SF3, EEF1A2, GBP1, CLCN3, TGFBI, UROD, MUC2, VNN1, ADAMDEC1, S100A10, RNF128, CRYAB, PDGFRA, MITF, PLXNB2, GALNT7,
EREG, TNFRSF12A, NUPR1, SLC16A4, IPO13, SERPINI1, GDF15, GALE, DIPK1A, SI, GPA33, SLCO4A1, PYCARD, KAT2B, NDUFV1, GLUD1, TGM3, MYO6, HEPH, IL32, BCL7B, RCAN1, REXO2, AMDHD2, ALDH2,
PHACTR2, GSTM3, KCNJ16, CA2, PRKCSH, LDOC1, MAN2C1, GLS, S100A4, RHOBTB3, KLF1, DUOX2, DEGS1, TRIM29, PBLD, ASPH, PDZK1, FABP1, KRT14, IL7, ANXA4, ANPEP, BCL2L14, TNFSF10, TM4SF20,
PHYH, ARL2, MEP1A, P3H2, CLCA1, ELOVL1, ITGA3, TSPO, BIK, AKR7A3, F12, GJB1, SIL1, TSPAN15, TGFB1, SFN, LYPD3, WTAP, MED15, REG1B, RNF19B, NEO1, DMPK, REG3A, IER5,
SLC17A3, SPOCK1, ZEB1, FYN, NOX1, CEACAM5, CYP27B1, PLXNC1, GCC2, LUM, HCRT, KANK1, TPSAB1, GPRC5B, ATP2B1, PYGB, IL7R, RANGAP1, MYCL, RALB, KRT16, MINPP1, SDC1, MAFF, VEGFC
